Gene set: MCF7 SRT2104 1ΜM 24H
Species: Homo sapiens
Database: Enrichr library Sciplex Drug Perturbation Signatures 2025
Set type: genes differentially expressed after treatment with a drug or compound
Resource: https://jaspar.elixir.no/

Up-regulated or higher (498):
TOM1L2, LY6E, DENND1B, AGTPBP1, RAI1, KRT8, ZFP36L2, SNX4, UBP1, BACE1, TEAD3, NUDT9, BRPF3, WDR5, PDS5B, ANAPC11, PACS1, FIS1, TUSC3, SCUBE2, SCAP, PGK1, EIF5AL1, INSIG1, MACROD2,
HNRNPU, KCNK2, XRCC1, STAU1, RBM47, H2AC6, TPBG, POM121, SLC35B2, CNOT4, CRIP2, DDR1, UGDH, NHSL1, OSGIN2, ARHGAP24, RPLP1, SLC27A4, ZDHHC12, CCN5, PHACTR4, CLOCK, PI4KB, CNNM4, PTPRK,
PICALM, ZDHHC20, MAGI3, MARCKSL1, CLSTN2, CD99L2, GPR137, BSG, AURKA, HUWE1, TPRN, RAD18, HMCES, SRGAP1, EEF2, TMED10, GPS1, SLC19A2, RSL1D1, MIS18BP1, TAOK3, KRTAP11-1, APRT, SLC10A3, FBP1,
STARD10, NR6A1, GNPTAB, RHPN2, DPEP2, GREB1L, VTI1A, DST, ARHGDIA, SLC39A6, PHTF2, ZNHIT1, PMEPA1, SKAP2, RPL7A, EEIG1, KYNU, TBC1D16, SNF8, UBE2R2, HIPK1, IGSF3, CENPP, MARK3, RNASEK,
RPL18A, GNAQ, NOTCH3, GSPT1, NKTR, ATP1B3, EIF4G3, SEPTIN7, REEP1, SPRED2, CFAP161, ATP5F1E, BMP2K, CMSS1, CD24, DYM, CAND1, ANKRD50, SNAP29, PPP3CA, NIPBL, TRAFD1, DSG2, FAF2, GOLGA2,
VPS13D, PPP2R1A, UBN1, RPS29, HOOK2, KLHL13, MAF1, STRN3, RNASE3, KRT19, PKIB, GHITM, SLC9A1, ATP2C1, TOB2, SP3, TRPC4AP, ALG3, EHMT1, MAN1B1, DRAM1, MVD, APOD, TMED2, PPP1CA,
DFFA, XIAP, GOLPH3, KTN1, TMEM192, RGS6, SERF2, SRPK2, BAG3, MALRD1, UBAP2, RPL18, STT3B, GFOD2, ATP5MK, S100A11, SCD, MCL1, GDE1, MYL6, CUX1, PSMB5, IGFBP4, MLLT10, MAZ,
FAM219A, RAPGEF2, PPM1E, EIF1, FXYD3, ATP6V1C1, SPTAN1, PLCXD3, ATP6V0B, TESK2, UBXN4, AURKAIP1, PRUNE1, CCNI, GLYR1, TMED8, IGFBP5, ERBB4, TMEM205, SAMD1, PLOD2, DAD1, DNASE2, ABL2, SETD2,
ATP6AP1, SLC38A2, DNMBP, NPRL3, MTF2, PRKAR1A, SGMS1, BTBD9, UBL3, P4HB, CALM1, HMGB1, QRSL1, RAP1B, CTBP2, TRERF1, EPS8, PREX1, PRKCA, PTMS, RAD21, ATP11B, FBXL19, TGOLN2, TACSTD2,
MRPL13, LTBP1, STARD13, ENO1, RPL37A, EFTUD2, MYL12B, ATP1B1, LOC112694756, CIZ1, STC2, YWHAE, DCTN5, ZNRF2, LGALS3, TRIM24, CDC42SE1, ATP6V0D1, POLA1, TPD52, CST3, ERC1, GLG1, THEM6, ACTN1,
NDUFB10, BMPR2, CYB561, SCAI, HID1, IRS1, KPNB1, FGF12, TRIP12, PFKL, TFF1, WDR89, CA12, HS3ST5, GAN, WASF2, TNFRSF12A, NRG3, HIF1A, KRT18, TFAP2C, RPL15, TRIM27, GATA3, YWHAQ,
AP2S1, LAPTM4B, TULP4, ZNF675, RAB25, DOK7, GAPDH, RHOBTB3, RPL13A, SOS2, CLIP1, GPC6, PCSK2, ATP5F1A, INVS, PRXL2A, GNAS, KPNA6, DPY30, SPG7, DIP2A, ATAD2B, PIK3CB, CCM2, MSI2,
CD63, KPNA1, YIPF4, ARID2, FAM107B, RIC1, THRB, ZNF706, PPM1D, CKAP4, LARGE1, WDR44, DLGAP3, COPA, OPHN1, UBL4A, DCAF5, CSNK2A2, DEK, UBE3C, TM9SF3, VPS72, GSK3B, ARMH3, RNASE7,
R3HDM2, CLDN4, RANBP10, PKM, OGDH, CLPTM1, MRPS21, SLC25A39, CENPX, DSTN, ADI1, CTSB, HYOU1, SPINT1, KAT6A, MDM2, MYO1E, TUBB4B, SLC75A1, RPS17, NUMB, CDK5RAP2, RPSA, NPEPPS, UIMC1,
PSME4, NFAT5, FDPS, HSPB1, CEP15, YBX3, ARF1, GTF3C2, STXBP1, CALM2, RPL35A, VWA8, CNKSR3, TUBB, SACK1B, PCSK6, BRMS1L, NRDC, ESR1, XBP1, SQSTM1, KDM6A, ZNF101, PPDPF, FLNB,
YLPM1, ANXA11, PRRC2A, PTPRG, PRKG1, FMNL2, AATF, RAB11FIP3, CDV3, SPTBN2, DNM2, PABPC1, ADAMTS19, SEC11A, QPRT, GSTCD, ARMC9, CNIH1, KIF2A, SGSM2, SLC44A2, ZHX3, FIGN, RASSF8, SFXN2,
PLXDC2, MAP3K1, NABP2, SPAG7, CCT4, RBFOX2, TOP6BL, EPHA6, KCMF1, PHC3, STARD7, PRCC, TUBA1B, RPL12, ATP6V1F, XRN2, HADHA, TKT, CERCAM, EIF2B2, DIPK2A, FBH1, SCAMP2, ST8SIA6, DCTPP1,
SSR3, TINCR, ARPC2, N4BP2L2, ACTG1, RPLP0, DOP1A, TAF3, GRB2, MMAB, MYH9, YY1, SET, DIP2C, DNAJB1, TMEM64, PRMT5, RPS6KB1, ATP5MC1, AGPAT2, BICDL1, LYRM4, IQCB1, WWOX, SRSF11,
ARFGEF2, SIPA1L1, TBC1D12, CAMKMT, CSDE1, PARD3B, TIAM1, LMBR1, SLC25A1, SRP72, HELZ, TCF7L2, TANK, ACSS2, C1QBP, STRBP, PPME1, TLE5, NIPSNAP1, DNAJC1, MED12L, ZBTB11, HSD17B4, PRDX5, FAM168A,
OCIAD1, AHCYL1, CNOT11, AKAP8L, CD81, ASAP2, SCAMP3, GOLGA1, IDH2, RB1CC1, DHCR7, EMP2, CD2AP, MAPKAPK2, MBD5, ADCY9, TM7SF2, AK3, RNASEH2C, CHFR, RPL8, ZFAND3, ELF2

Down-regulated or lower (498):
ABCA5, ABR, ADGRG6, ADGRV1, AFF1, AGAP1, AGAP3, AGO2, AGR2, AKAP13, AKAP9, ANK3, ANKIB1, ANKRD11, ANKRD28, AP1G1, APBB2, APP, APPBP2, ARB2A, AREG, ARFGEF3, ARHGAP21, ARID1B, ARID4A,
ARIH1, ARL15, ARSG, ASAH1, ASCC3, ASH1L, ASXL2, ATAD2, ATP2A2, ATP5MG, ATP8B1, ATP9A, ATXN7L1, AVL9, B4GALT1, BABAM2, BAG6, BAZ1B, BCAS3, BCAS4, BCL2, BIRC6, BMP7, BPTF, BRD2,
BRIP1, BTAF1, BTBD7, BZW2, CADPS2, CALCR, CALML5, CAMSAP2, CANX, CARS1, CASK, CCDC47, CCDC57, CDC14A, CDH18, CDK13, CDK6, CDYL, CENPB, CEP95, CHAF1A, CHD1, CHD6, CHD7, CKAP5,
CLASP1, CLDN3, CLSPN, CLTA, CMIP, CNBP, CNOT6L, COBLL1, COG5, COL4A5, COMMD10, COPB1, CTDSPL2, CTNND2, CUEDC1, CYFIP1, CYP20A1, CYRIB, DAAM1, DAG1, DCAF4, DCAF7, DCLK1, DGKH, DHDDS,
DHX40, DLG5, DLGAP4, DNMT1, DOCK1, DOCK6, DOP1B, DPH6, DSCAM, DSPP, DSTYK, DTNA, DYRK1A, ECE1, EHBP1, EIF3A, EIF5B, ELOVL6, EMCN, ENAH, ENPEP, ENSA, EPB41L5, ERBB3, ESD,
ESRP1, ESYT2, EVL, EXOC6, EXOC7, EZH2, FAF1, FAM120B, FAM217B, FAM222B, FANCC, FBXL17, FBXL20, FBXW11, FGF13, FMN1, FNBP4, FNDC3B, FOXJ3, FOXK1, FOXP1, FRAS1, FRYL, FUT8, G3BP1,
GAB2, GALNT10, GAS2L3, GCC2, GDI2, GET1, GFRA1, GGNBP2, GNA14, GPATCH8, GPRC5A, GREB1, GSE1, GTF2IRD1, H3-3B, HEATR6, HECTD4, HIPK2, HM13, HMGCS1, HNRNPC, HP1BP3, HS3ST3A1, HS6ST3, HSP90AB1,
HSP90B1, IFI27, IFI6, IGF1R, IGSF1, IL10RB, IMMP2L, INPP5A, INTS15, IQGAP1, ITFG1, ITGB1, ITGB4, JARID2, KAT6B, KATNBL1, KATNIP, KAZN, KCNMA1, KDM3B, KDM4B, KIAA1671, KIF4A, KMT2A, KRT80,
KSR2, LARS2, LCOR, LDLR, LIN7A, LMF1, LONRF2, LOXL2, LPCAT1, LPP, LRIG1, LRMDA, LRRC59, LSM14A, LUC7L3, MACC1, MAGED2, MAN1A2, MAP3K20, MAP3K9, MAP4, MAPK1, MARK2, MAST4, MB21D2,
MBTD1, MCU, MEAK7, MED13L, MED27, MEF2A, MICU1, MIDEAS, MLPH, MLXIP, MMADHC, MREG, MTDH, MTMR3, MYB, MYO10, MYO1B, MYOF, NAA50, NAALADL2, NAP1L1, NAV2, NCAM2, NCKAP5, NCOA2,
NCOA3, NCOR1, NCOR2, NEBL, NECAB1, NEDD9, NEMF, NEO1, NFX1, NHP2, NMD3, NOP56, NOS1AP, NPLOC4, NRIP1, NSD2, NSMCE2, NT5C2, NUP210, NUP98, OGA, OLA1, OSBPL8, PAN3, PARD3,
PARD6B, PATJ, PAWR, PBX1, PBX3, PCBD2, PCCA, PCDH7, PCED1B, PCLO, PCM1, PCNT, PCNX2, PDS5A, PDXK, PHYKPL, PIK3C2A, PIK3R1, PITPNB, PITPNC1, PLCB1, PLEKHF2, PLXNA4, POLR1D, POLR2A,
PPIB, PPM1B, PPP1R12A, PPP1R9A, PPP2R3C, PPP2R5C, PPP3CB, PPP5C, PRKAG1, PRKCE, PRKDC, PRLR, PRR11, PRRC2B, PRRC2C, PSMD12, PSME3IP1, PTEN, PTGES2, PTPN1, PTPN14, PTPN21, PTPRN2, RAB10, RAB6A,
RAD51B, RALY, RASA2, RBBP6, RBL1, RBL2, RBPMS, RC3H1, REPS1, RERG, REV3L, RNASE1, RNF121, RNF130, RPL28, RPL34, RPL36A, RPL37, RPLP2, RPN2, RPRD2, RPS10, RPS12, RPS13, RPS23,
RPS27A, RPS8, RREB1, RSBN1L, RSRP1, RTF1, RUNX1, S100A14, SCAF11, SCFD1, SCFD2, SDF2, SDK1, SEMA3B, SEMA3C, SEPTIN9, SERINC3, SERINC5, SERPINA3, SETD5, SGCG, SH3RF1, SHANK2, SIDT1, SIL1,
SIN3A, SIPA1L2, SLC11A2, SLC24A3, SLC25A2, SLC25A21, SLC25A43, SLC35E1, SLC38A1, SLC39A11, SLC43A2, SLC6A14, SLC7A2, SLCO3A1, SMAD3, SMARCA2, SMIM14, SMURF1, SMYD3, SNRNP200, SNRPB, SNRPB2, SORT1, SPG11, SPIDR,
SPPL2A, SRSF4, ST6GALNAC2, STAG2, STAT1, STAT3, STK10, STK24, STX16, STX8, SUCLG2, SULF1, SULF2, SUPT20H, SYNE2, SYT1, SYT12, SYTL2, TAF1, TAF15, TANC2, TASP1, TBC1D5, TBL1XR1, TEAD1,
TET2, TGFB2, THEM4, THSD4, TJP1, TLE1, TLK2, TM7SF3, TMEM150C, TMEM164, TMEM178B, TMOD3, TNPO3, TOB1, TOP1, TPD52L1, TPM4, TRAP1, TRAPPC10, TRIM33, TRIM66, TRIO, TRIP11, TRPC1, TRPM7,
TRPS1, TSC22D1, TSEN2, TTC23, TTLL10, TUBGCP2, TXNIP, UBB, UBE2E1, UBE4B, UBR5, USP15, USP25, USP32, USP6NL, UTRN, UVRAG, VAV2, VGLL4, VMP1, VPS13B, VPS26C, WAC, WASHC5, WDR59,
WEE1, WIPF1, XPO1, YAF2, YEATS4, YWHAZ, ZC3H14, ZC3H18, ZCCHC14, ZFAND6, ZFHX3, ZFR, ZHX2, ZMYM2, ZNF346, ZNF362, ZNF367, ZNF516, ZNF638, ZNRF3, ZSWIM5, ZSWIM6, ZZEF1
